GSE199606_5_v_7_csf2_mouse
Mus musculus (genes given as human orthologs), Harmonizome dataset RummaGEO Gene Perturbation Signatures

wt 72h lung sex female strain c57bl/6n treated ricin time (h) 72 wild type cells vs ko 4h lung sex female strain c57bl/6n treated ricin time (h) 4 csf2ra / cells (RummaGEO, )

Study: GSE199606
Link: https://rummageo.com/term-search?q=GSE199606
Set type: gene perturbation
Association: gene-gene perturbation associations by differential expression of genes across RNA-seq samples from NCBI GEO
Measurement: gene expression by RNA-seq

Increased expression (327):
TAOK2, KLHDC8B, DYRK2, UBXN7, SPART, EDEM3, ADGRL4, SAMD10, RAB11B, DDX6, FAM20B, DNAH11, ZNF248, TMBIM6, SORD, GNG11, SMIM10L1, CDC42EP3, RHEBL1, STARD3, REEP5, HDAC8, ZFAND1, ACAA2, SLC39A9,
TMEM163, ELK4, EXOC3L1, TBC1D22A, PDP1, SPECC1L, NPW, FGD6, CYB5D1, CCNI, TUBGCP3, ATXN7L3B, SRR, POU6F1, SP1, SPOP, LRCH4, ULK3, FTCD, BTLA, GPAM, IRS1, GCDH, TNS3, COA5,
KEAP1, PRKD2, CC2D2B, ATRAID, PIK3R2, ARSK, BSDC1, NEMP2, ITGB5, FHIP2A, P3H2, RBL2, PTCH1, MINDY2, CDC23, AMER1, SCARB2, THTPA, TM9SF3, BRD3, ZNF526, ARL5A, MLLT6, ACSS2, SHPRH,
PHF1, DNAJC14, INSIG1, EFCAB14, EHD4, FAM3C, ZBTB20, MARCHF2, BIRC6, TRAF3IP2, TET3, ARID2, PHKA1, TLCD5, MSI2, BCL9, MARVELD2, INPP5E, CLASP2, RANBP6, NUDCD3, FBLN5, OSBPL2, LAMP1, TOR3A,
SDF4, KCNQ1, RIC8A, WRN, SETD3, IL34, TOR4A, PLXDC1, SYCP3, CAPN10, FAM32A, INPP5K, TM2D2, LDAH, DIPK2B, PKNOX2, IDH3G, DBT, RC3H1, GATD3, SETX, TUSC2, RAMAC, B4GAT1, PURA,
NUAK1, FOXN3, UHMK1, PRICKLE1, POLR3GL, ILF2, LRATD2, PEX10, ZMYM2, LPAR3, LIN52, MBNL1, VAMP8, CDKL5, DHRS7, ZNF770, AZIN2, DCP1B, OXA1L, CRLF1, RASSF7, FZD7, AGA, XYLT2, SMARCD1,
ACY3, FCSK, DCAF11, KLC3, BIRC7, PCDH12, ALDH9A1, HACD3, PDXK, STRADB, NFE2L1, SYP, POU2F1, ASB13, CYP4V2, EPS15, SLC1A5, PCDH18, CSNK1G2, EXT2, ACLY, UNKL, CRLF3, ADCYAP1, KHNYN,
GALNT4, SARAF, MFGE8, ZNF148, VEGFB, CBX8, ANKZF1, SLC60A1, ZFYVE27, MCRIP1, AHR, KLC4, XRN1, CLCN4, CCDC85A, WIF1, SLC12A6, PSKH1, LRRC31, ZBTB14, PEX19, TNRC6B, EME2, MYL12B, CHMP1B,
HSDL1, DIXDC1, GPR155, SLC16A7, CBX5, ST3GAL6, SORBS1, PELI3, NRDE2, PPTC7, WDR5B, CACNB1, PCDH17, USF2, MAP3K1, ANPEP, H6PD, TEF, NMUR1, MEGF8, BLTP1, MAF1, FIBIN, SP4, PPA2,
PROB1, FSD2, SMPDL3A, PGAP4, PRKCH, ARL6IP1, ORMDL3, CPED1, TBC1D30, GANAB, KCNIP2, ASPSCR1, TET1, THBS3, APEH, APMAP, MATN4, CYB5R5, SNN, NR2C2, BRWD3, LYSMD1, LRPAP1, PDZK1IP1, TM9SF1,
TACC1, PTPRM, KAT2B, RNFT1, PHACTR2, MYCT1, ZNF646, CREG1, GPRIN3, ST6GALNAC5, SC5D, TNRC6C, PCDHGA11, FOXP1, PCYT1A, BDH2, MGAT1, VEZT, GRK3, CARD6, HINT3, HMGCS1, PHKB, AS3MT, AP3M2,
NXPE3, FOXO4, CRACR2A, UBE4A, ABTB1, TRPM6, ATG13, ETV1, SEL1L, PLEKHB1, CCDC82, PPP1R3C, VPS39, ZYG11B, GZF1, STX7, INPP4A, FZD8, SIKE1, GPBP1L1, SLC6A9, USP20, RNF167, AREL1, DDRGK1,
MAP3K2, DAZAP2, FGFR2, ATM, SS18, XPC, GNB4, WDR6, ARHGEF38, ITM2C, RASAL2, ZNF503, SMAD6, RAB5B, TTBK2, SETD7, OS9, C12orf42, RTL6, ANKRD50, HSD17B4, GLG1, RAMP1, CDKN1B, NR1H2,
CHPF2, CYP39A1

Decreased expression (530):
ABCE1, ACOT9, ADAMTS5, AEBP2, AEN, AFG2A, AGBL3, AJUBA, AKAP4, AKIRIN2, AKT1S1, ALG3, ALG8, ALKBH2, ALOXE3, AMMECR1, ANKRD1, ANKRD37, ANTXRL, ANXA2, APEX1, ARHGEF39, ARIH2, ARL9, ASH2L,
ATG3, ATP4A, ATR, B4GALT1, BABAM2, BBLN, BCAR1, BCL3, BLOC1S2, BMAL1, BOK, BORA, BPI, BRCA1, BRIX1, BRSK1, BTBD9, C14orf119, C20orf204, C4orf54, CACNA1G, CAMK2D, CAPRIN1, CAVIN3, CCAR1,
CCER2, CCIN, CCNG1, CCT4, CD70, CDC20, CDC34, CDC5L, CDC6, CDC73, CDK12, CDKL3, CDKN1A, CDSN, CEBPB, CEBPZ, CENPS, CHCHD1, CHSY3, CIP2A, CKAP2L, CKS1B, CKS2, CLK4, CMSS1,
CNBD2, CNBP, CNOT4, COL11A2, COL22A1, COL5A2, COPS2, COPS5, COQ10B, COX10, COX5A, COX5B, COX7B, CPEB2, CRCT1, CRY1, CSE1L, CSF1, CSRNP1, CUEDC1, CUL1, CUL3, CXCL16, CYCS, CYLD,
CYP7B1, DARS1, DBF4, DCAF10, DDIAS, DDIT4L, DDX52, DEPDC5, DGLUCY, DHPS, DIAPH3, DIS3, DISP2, DLD, DLX2, DNAAF5, DNAJA2, DNPH1, DRD1, DRD2, DRG1, DTL, DUSP5, DUSP8, E2F7,
EARS2, ECT2, EDA2R, EEA1, EED, EEF1E1, EFCAB3, EFR3B, EIF2S1, EIF3A, EIF3D, EIF5, EMP3, ENO2, EPHA8, FAF1, FAF2, FAM110B, FAM133B, FARSB, FBXO28, FGF2, FGF23, FILIP1L, FNIP1,
FOXH1, FOXK2, FSAF1, FSCN2, FXR1, GABARAP, GABPB1, GADD45B, GADD45G, GADD45GIP1, GALE, GARIN4, GFER, GFPT2, GHRH, GINS2, GLOD5, GLRX3, GNL2, GNL3, GRXCR2, GSTCD, GTF2E1, GTF2H1, GTPBP1,
GTSE1, H1-1, H1-8, HAS1, HCCS, HCRTR1, HELLS, HIC1, HMMR, HNRNPC, HOMER1, HP, HPRT1, HSP90AA1, HSPA5, HSPA8, HSPBAP1, ICAM1, ICAM5, ICE2, IFRD1, IGF2R, IGSF9, IL11, IL3,
ILF3, INF2, INKA2, INSYN1, INTS6, IPO9, ISCA2, ITPKC, JPT2, JUND, KANSL2, KCTD5, KDM2B, KDM5C, KHDC4, KIF20A, KIF20B, KIF23, KIF4A, KIF5A, KLF16, KMT5A, KNL1, KPNA2, KPNA3,
KRR1, LAD1, LGALS1, LGALS3, LIF, LIG1, LMNA, LOC124904660, LOXL1, LPCAT4, LRRC28, LRRC49, LRRC8D, LSM2, LTV1, LZIC, MACROD2, MADCAM1, MAEA, MAFF, MAK16, MARK2, MAST2, MBOAT1, MCM10,
MCM5, MDH2, MDM2, MEMO1, METAP2, MEX3C, MINDY3, MIS18BP1, MIX23, MMP12, MMP20, MPHOSPH10, MRPL38, MRPL45, MRPS18B, MSH6, MST1R, MTERF3, MTREX, MTX2, MYEF2, MYO15A, NAA15, NACA, NAF1,
NAIF1, NASP, NBN, NDUFA12, NDUFA2, NDUFB6, NETO2, NFIL3, NFKB2, NFKBIA, NFU1, NFYB, NKX3-1, NOC3L, NOL11, NOL8, NOP14, NOP58, NPM1, NR1D2, NR4A3, NR5A1, NRG1, NRIP1, NRIP3,
NSFL1C, NSMCE2, NSRP1, NUAK2, NUCLEOLIN, NUDCD1, NUMBL, NUP188, NUP205, NUP35, NUP62, NUP98, NWD2, OIP5, OLA1, OSER1, OXGR1, PABPC4, PAK3, PALS2, PAPOLA, PAPSS2, PARP3, PASK, PAWR,
PBDC1, PCDHA11, PCGF6, PCNA, PCSK2, PDE10A, PDE4B, PFDN4, PGLYRP2, PHB2, PHF7, PHLDA3, PLCXD2, PLK2, PLK4, PNO1, POC1A, POLB, POLE4, POLK, POLR2H, POU1F1, PPP1R10, PPP1R11, PPP1R13L,
PPP1R15A, PPP2R2D, PPP4R2, PPP6R3, PRKAB2, PRMT7, PRPF3, PRPF38A, PRPF38B, PRR16, PSD, PSMA3, PSORS1C2, PSPC1, PSRC1, PTP4A1, PUM1, PUS1, PWWP3B, QRSL1, RAB3GAP2, RABGGTB, RAD23B, RAD51, RBBP8,
RELB, RETNLB, REV1, REXO2, RHBDF2, RHEB, RIN1, RND1, RNF10, RNF111, RNF2, RNFT2, ROR1, RPL12, RPP38, RPS27L, RRM1, RRP15, RSL1D1, RSRC2, RTN4, RUFY1, RUVBL1, RYBP, S100A10,
S100A11, S100A14, S100A6, SARNP, SAYSD1, SCFD1, SCN11A, SCYL2, SELENOI, SENP6, SEPTIN7, SERBP1, SESN2, SETBP1, SIRT1, SKA3, SKOR1, SLC12A4, SLC19A2, SLC23A3, SLC25A25, SLC41A2, SLC4A11, SLC4A1AP, SLC4A2,
SLC7A7, SLC9A1, SLCO5A1, SLX4IP, SMYD2, SNRPD1, SNRPG, SNW1, SNX16, SNX7, SP3, SPAG5, SPC24, SPC25, SPECC1, SPMIP1, SQSTM1, SRFBP1, SRSF10, SRSF3, SSB, ST7L, STIL, STMN4, STX11,
SUPV3L1, SUZ12, SYT8, TANK, TARDBP, TATDN1, TBC1D20, TCEAL9, TCF12, TERB1, TEX10, TEX30, TGIF2, THOC1, THOC6, THUMPD3, TIMM44, TJAP1, TK1, TLK2, TMA16, TMEM130, TMEM82, TNFAIP3, TNFRSF10B,
TNFRSF12A, TOGARAM1, TP53, TPO, TRA2A, TRA2B, TRAIP, TREH, TRIT1, TRMT10C, TRNP1, TSEN54, TTC27, TTC6, TTLL2, TUBB4B, TUBG1, TYW5, U2SURP, UBA3, UBAP1, UBE2E2, UBE2Z, UBR5, UBXN4,
UCHL5, UFSP2, UQCC2, USP16, USP24, UTP11, UTP14A, VMP1, WAC, WDR43, WDR75, WNT11, WSB1, XPO5, YME1L1, YTHDC1, YTHDF2, YWHAE, ZC2HC1B, ZC3H15, ZC3H6, ZFAT, ZFR, ZFX, ZHX2,
ZMYND19, ZNF598, ZNF623, ZNF655, ZWILCH
